Gene list: CPC001 HA1E 6H-brefeldin a-10.0
Species: Homo sapiens
Database: Enrichr library LINCS L1000 Chem Pert
Set type: genes differentially expressed after treatment with a drug or compound
Resource: https://clue.io/

Up-regulated or higher (103):
ADAM10, ADARB2, ADCY2, ADCYAP1, ADH5, AKR1B1, AKR1C2, ANP32A, AP2S1, APEH, ARHGAP12, ARID5A, ASAP2, ASRGL1, ATP2B2, ATP2C1, BAZ2A, BMP7, BUB1, C2CD5, C5, CA4, CBLL1, CCL25, CD40,
CDH3, CDHR1, CEP76, CFH, CHRM3, COL8A2, COPS7A, CPD, CRTAP, CYB5A, CYP2J2, DCAF10, DNAH9, DNMT3L, DRD2, DYNC2LI1, ECD, FBXL12, FBXO9, FLAD1, FOSL1, FRS3, FSCN1, GAPDH, GDI2,
GRID2, GZMK, HDAC6, HEATR1, HECW1, HLA-B, HTR2C, ITGA2B, ITPK1, KAZN, KIF5C, LOC100508797, MNAT1, MRPL19, NQO2, NR0B1, NR0B2, OTOF, PAIP1, PKP3, PLP1, PLS3, PLSCR2, PLSCR4, PLXDC1,
PLXNB1, PODXL, POLE2, POLR3F, POP5, PRKAG2, RBM15B, RFX1, RHOV, RIMS2, RPL31, SLC22A1, SLC29A1, SLC30A10, SLC38A6, SLC38A7, SNCA, SPPL2B, SQLE, SRC, SRGN, TBC1D1, THAP11, TRIM13, UBE2C,
VEGFA, ZNF821, ZNF83

Down-regulated or lower (77):
- ABCG1 (ATP binding cassette subfamily G member 1)
- ADA (adenosine deaminase)
- AICDA (activation induced cytidine deaminase)
- AKR1C1 (aldo-keto reductase family 1 member C1)
- AKR1C3 (aldo-keto reductase family 1 member C3)
- AKT3 (AKT serine/threonine kinase 3)
- ANKRA2 (ankyrin repeat family A member 2)
- ANXA11 (annexin A11)
- AP1M2 (adaptor related protein complex 1 subunit mu 2)
- ARID5B (AT-rich interaction domain 5B)
- ARL3 (ARF like GTPase 3)
- ARL4C (ARF like GTPase 4C)
- ARMH3 (armadillo like helical domain containing 3)
- ARPC2 (actin related protein 2/3 complex subunit 2)
- ATP5MJ (ATP synthase membrane subunit j)
- ATXN3 (ataxin 3)
- BABAM2 (BRISC and BRCA1 A complex member 2)
- BBS4 (Bardet-Biedl syndrome 4)
- BNC2 (basonuclin zinc finger protein 2)
- C2orf68 (chromosome 2 open reading frame 68)
- C2orf72 (chromosome 2 open reading frame 72)
- CACNA1I (calcium voltage-gated channel subunit alpha1 I)
- CACNB1 (calcium voltage-gated channel auxiliary subunit beta 1)
- CACTIN (cactin, spliceosome C complex subunit)
- CADM4 (cell adhesion molecule 4)
- CALR (calreticulin)
- CBX8 (chromobox 8)
- CCDC33 (coiled-coil domain containing 33)
- CCL22 (C-C motif chemokine ligand 22)
- CENPC (centromere protein C)
- CGREF1 (cell growth regulator with EF-hand domain 1)
- CLTCL1 (clathrin heavy chain like 1)
- COCH (cochlin)
- COMT (catechol-O-methyltransferase)
- COPZ2 (coat protein complex I subunit zeta 2)
- COX7C (cytochrome c oxidase subunit 7C)
- CPA2 (carboxypeptidase A2)
- CYLD (CYLD lysine 63 deubiquitinase)
- CYP17A1 (cytochrome P450 family 17 subfamily A member 1)
- DENR (density regulated re-initiation and release factor)
- DLG4 (discs large MAGUK scaffold protein 4)
- DNAJC1 (DnaJ heat shock protein family (Hsp40) member C1)
- DRAM1 (DNA damage regulated autophagy modulator 1)
- EEF1D (eukaryotic translation elongation factor 1 delta)
- EML3 (EMAP like 3)
- EPB41L1 (erythrocyte membrane protein band 4.1 like 1)
- ERN1 (endoplasmic reticulum to nucleus signaling 1)
- ETHE1 (ETHE1 persulfide dioxygenase)
- GAPDH (glyceraldehyde-3-phosphate dehydrogenase)
- GPR88 (G protein-coupled receptor 88)
- GTF2E2 (general transcription factor IIE subunit 2)
- HADHA (hydroxyacyl-CoA dehydrogenase trifunctional multienzyme complex subunit alpha)
- HCN2 (hyperpolarization activated cyclic nucleotide gated potassium and sodium channel 2)
- HFE (homeostatic iron regulator)
- HLF (HLF transcription factor, PAR bZIP family member)
- HLTF (helicase like transcription factor)
- HSPH1 (heat shock protein family H (Hsp110) member 1)
- IL17RC (interleukin 17 receptor C)
- MAPKAPK2 (MAPK activated protein kinase 2)
- MELK (maternal embryonic leucine zipper kinase)
- MLN (motilin)
- NALF2 (NALCN channel auxiliary factor 2)
- NOP14-AS1 (NOP14 antisense RNA 1)
- NRP1 (neuropilin 1)
- NUP133 (nucleoporin 133)
- PKLR (pyruvate kinase L/R)
- POP4 (POP4 ribonuclease P/MRP subunit)
- PPIG (peptidylprolyl isomerase G)
- REEP4 (receptor accessory protein 4)
- SNHG20 (small nucleolar RNA host gene 20)
- TMA16 (translation machinery associated 16 homolog)
- TMEM109 (transmembrane protein 109)
- TP53BP1 (tumor protein p53 binding protein 1)
- TWF2 (twinfilin actin binding protein 2)
- YWHAH-AS1 (YWHAH antisense RNA 1)
- ZNF586 (zinc finger protein 586)
- ZNF79 (zinc finger protein 79)
